RABGEF1
Homo sapiens, CM4AI KOLF21J CRISPRi Gene Perturbation Atlas, Harmonizome

Up-regulated genes (279):
AANAT, ACSM1, ACSS1, ADAM20, ADGRF1, AFF3, AIFM3, AIPL1, AKAP14, AMER2, ANXA2R, APOL1, AQP6, ARFIP1, ARL13A, ARL9, ARR3, ATP2C1, AVL9, BATF2, BEST3, BHLHA9, BICD2, BMP8B, BST2,
C13orf46, C19orf67, C1GALT1C1, C1S, C3orf22, C6orf58, CA5A, CATSPERD, CCR7, CD38, CEP95, CFAP53, CFAP99, CHAD, CHRFAM7A, CHRNB4, CHST5, CNGA4, CNR2, COG8, COLEC12, COX6A2, CRYBA4, CRYBB2, CRYGB,
CSTL1, CWH43, CXCL2, CYB561A3, CYP2D6, CYP4B1, DIO1, DMTN, DNAAF1, DNAH12, DNAH2, DNALI1, DRD4, DRP2, DUSP13B, DUSP15, EFCC1, ENOSF1, EPHA10, ERN2, ERVW-1, EXTL1, FAM161B, FAM241B, FAM81B,
FBXO39, FCN3, FETUB, FIMP1, FKBP2, FNDC8, FOXG1, GBP6, GCSAM, GFRA3, GJD4, GPAT2, GPC3, GSTT2, HCN1, HDAC10, HECTD4, HEPN1, HGD, HLA-DOB, HMGN5, HPD, HSD17B8, HSPA1L, ICAM5,
IDUA, IL17B, IL1A, IL2RA, IL6, IRAG2, IRF2, IRX4, ITGAM, KCNG1, KCNH8, KCNMB1, KIF1C, KIF5B, KLF1, KMO, KRT17, LECT2, LGSN, LILRA6, LOC124902436, LRRC38, LRRC56, LRRC7, LRRC74B,
LY6G6D, LYG2, MAGIX, MAP3K7CL, MBD3L3, MEIG1, MEIS1, MFAP5, MMP28, MROH5, MUC13, MUC3A, MYH7B, MYO18B, MYOCOS, NAGPA, NHP2, NIM1K, NIPAL4, NLRP3, NOS2, NOTCH2NLB, NOTUM, NPFFR1, NPR3,
NRGN, NTRK2, NUGGC, NUTM2A, NXPE2, OCSTAMP, OLAH, OPRL1, OR2S2, OR2T8, OR51A7, OR56B1, OXGR1, PABPC1L2A, PANO1, PAPLN, PCDHB11, PCDHB13, PCDHB3, PCDHGA7, PCDHGB4, PDE2A, PDE6C, PDE7B, PGAM2,
PIP, PKHD1L1, PLVAP, PNKD, PNLIPRP3, POLG, PPDPFL, PPIP5K2, PPP1R3C, PRCD, PROB1, PRSS41, PRSS57, PSKH2, PTH1R, PVRIG, QNG1, RAB6B, RAPSN, RASSF10, RGPD4, RMI2, RNFT2, RPL3L, SAPCD1,
SCRT1, SEL1L2, SELENOF, SEPTIN12, SERF1A, SERPINA10, SEZ6L, SFTA2, SH3TC2, SHC2, SHROOM4, SIX2, SLC13A5, SLC16A6, SLC22A11, SLC26A7, SLC45A2, SMIM20, SNAPC5, SNX14, SP140L, SPAAR, SPAG6, SPATA12, SPATA25,
SPHKAP, SQOR, ST8SIA4, STK26, STX18, STX4, SYCE1L, TACR2, TAF1L, TAGLN3, TAS2R41, TBX10, TDRD1, TEKT2, TGFA, THRSP, THTPA, TIPE2, TMEM132D, TMEM184A, TMEM191C, TMEM31, TMEM86B, TOX, TPPP2,
TRAPPC6A, TREH, TRIM63, TRPA1, TTC23L, TTPAL, TYR, UBE2L5, UCN, UGT2A1, VCX3B, VIL1, VSTM1, WDR38, WFDC1, WFDC10A, WFDC8, WSB1, ZC2HC1B, ZC3H12B, ZKSCAN3, ZMYND12, ZNF223, ZNF234, ZNF322,
ZNF541, ZNF620, ZNF835, ZNG1E
